# trichostatin A-1400

Organism: Homo sapiens
Source: Harmonizome dataset CMAP Signatures of Differentially Expressed Genes for Small Molecules
Set type: small molecule perturbation
Association: gene-small molecule associations by differential expression of gene following small molecule perturbation
Measurement: gene expression by microarray

Increased expression (100):
ACP6 ADD3 ARHGEF12 ASMTL ATP1B1 ATP6V1A ATP6V1C1 BMAL1 BMAL2 BNIP3L CALM1 CCPG1 CD59 CDKN1A CKB CLCN6 CLEC2B CPNE3 CRAT CREB3 CX3CR1 DAAM1 DHRS1 DTX4 DYNLT3
DYRK3 ECI2 EPAS1 EXTL2 F11R FCGR2B FEZ1 FGFR1 FUCA1 GCH1 GIMAP5 GNS GSDME HEG1 HERC5 IFI16 IL1RAP JRKL KIF5C LRBA LZTFL1 MAN1A1 MAPRE2 MARCKS MARK4
MCAM MINDY1 MPZL1 MRNIP MTSS1 NEU1 NME7 NMRK1 ORC4 PAQR6 PARG PCGF2 PEX3 PIDD1 PIGV PLA2G12A PLA2G4A PLCD1 PLS1 POGLUT2 PPP1R16B PRKAR2B PTX3 RECQL RETREG1
RHOC SATB1 SCAPER SECISBP2L SERPINI1 SFTPB SLC35C1 SLC4A2 SOAT1 ST3GAL5 STK38L STX17 STXBP1 SWAP70 TAF12 TMEM45A TPD52L1 TPT1 TRIM9 TSPAN13 TUFT1 UBL3 WASF1 WIPI1 ZSWIM8

Decreased expression (99):
- THOC6 (THO complex subunit 6)
- METTL25B (methyltransferase like 25B)
- NCSTN (nicastrin)
- TRMT2A (tRNA methyltransferase 2A)
- IFRD2 (interferon related developmental regulator 2)
- MMACHC (metabolism of cobalamin associated C)
- ADI1 (acireductone dioxygenase 1)
- PAK1IP1 (PAK1 interacting protein 1)
- EIF4EBP1 (eukaryotic translation initiation factor 4E binding protein 1)
- MLST8 (MTOR associated protein MLST8)
- HIVEP3 (HIVEP zinc finger 3)
- ACIN1 (apoptotic chromatin condensation inducer 1)
- FAM216A (family with sequence similarity 216 member A)
- GTPBP6 (GTP binding protein 6)
- URGCP (upregulator of cell proliferation)
- GMPPB (GDP-mannose pyrophosphorylase B)
- STEAP3 (STEAP3 metalloreductase)
- PTPN7 (protein tyrosine phosphatase non-receptor type 7)
- GSE1 (Gse1 coiled-coil protein)
- FES (FES proto-oncogene, tyrosine kinase)
- H2BC12 (H2B clustered histone 12)
- PRKRIP1 (PRKR interacting protein 1)
- LYL1 (LYL1 basic helix-loop-helix family member)
- MRPS34 (mitochondrial ribosomal protein S34)
- CD14 (CD14 molecule)
- PEF1 (penta-EF-hand domain containing 1)
- C3AR1 (complement C3a receptor 1)
- RABGGTA (Rab geranylgeranyltransferase subunit alpha)
- SMARCB1 (SWI/SNF related BAF chromatin remodeling complex subunit B1)
- CCL2 (C-C motif chemokine ligand 2)
- ZBED1 (zinc finger BED-type containing 1)
- PWP2 (PWP2 small subunit processome component)
- TRMU (tRNA mitochondrial 2-thiouridylase)
- VPS28 (VPS28 subunit of ESCRT-I)
- KLHL21 (kelch like family member 21)
- USP16 (ubiquitin specific peptidase 16)
- SCO2 (synthesis of cytochrome C oxidase 2)
- NFKB1 (nuclear factor kappa B subunit 1)
- VSIG4 (V-set and immunoglobulin domain containing 4)
- PPP1R8 (protein phosphatase 1 regulatory subunit 8)
- PTPRCAP (protein tyrosine phosphatase receptor type C associated protein)
- P2RX1 (purinergic receptor P2X 1)
- NR1D2 (nuclear receptor subfamily 1 group D member 2)
- ENDOG (endonuclease G)
- TERT (telomerase reverse transcriptase)
- RBMS3 (RNA binding motif single stranded interacting protein 3)
- LANCL2 (LanC like glutathione S-transferase 2)
- CHAC1 (ChaC glutathione specific gamma-glutamylcyclotransferase 1)
- NEFH (neurofilament heavy chain)
- NUDT15 (nudix hydrolase 15)
- CYC1 (cytochrome c1)
- SPON2 (spondin 2)
- XAF1 (XIAP associated factor 1)
- KCTD15 (potassium channel tetramerization domain containing 15)
- ANKRD40 (ankyrin repeat domain 40)
- IFITM3 (interferon induced transmembrane protein 3)
- FXN (frataxin)
- DPP3 (dipeptidyl peptidase 3)
- GRWD1 (glutamate rich WD repeat containing 1)
- TWNK (twinkle mtDNA helicase)
- KEAP1 (kelch like ECH associated protein 1)
- TOE1 (target of EGR1, exonuclease)
- MFSD11 (major facilitator superfamily domain containing 11)
- UBIAD1 (UbiA prenyltransferase domain containing 1)
- CLPB (ClpB family mitochondrial disaggregase)
- RIN1 (Ras and Rab interactor 1)
- AVEN (apoptosis and caspase activation inhibitor)
- P2RY2 (purinergic receptor P2Y2)
- UCK2 (uridine-cytidine kinase 2)
- PUS1 (pseudouridine synthase 1)
- DCPS (decapping enzyme, scavenger)
- NFKBIA (NFKB inhibitor alpha)
- CLDN15 (claudin 15)
- UBL4A (ubiquitin like 4A)
- SNX17 (sorting nexin 17)
- MPDU1 (mannose-P-dolichol utilization defect 1)
- NCF1C (neutrophil cytosolic factor 1C (pseudogene))
- TRNAU1AP (tRNA selenocysteine 1 associated protein 1)
- ARHGAP45 (Rho GTPase activating protein 45)
- KCNN4 (potassium calcium-activated channel subfamily N member 4)
- EXOC3 (exocyst complex component 3)
- MAPK12 (mitogen-activated protein kinase 12)
- CEBPG (CCAAT enhancer binding protein gamma)
- SPI1 (Spi-1 proto-oncogene)
- TIMCC (TIM double twin CX3C motif chaperone)
- LTB (lymphotoxin beta)
- TRIB3 (tribbles pseudokinase 3)
- SARS2 (seryl-tRNA synthetase 2, mitochondrial)
- FMNL1 (formin like 1)
- CTPS1 (CTP synthase 1)
- FGR (FGR proto-oncogene, Src family tyrosine kinase)
- GMIP (GEM interacting protein)
- MTG1 (mitochondrial ribosome associated GTPase 1)
- ZNF408 (zinc finger protein 408)
- TRPM2 (transient receptor potential cation channel subfamily M member 2)
- CISH (cytokine inducible SH2 containing protein)
- CEBPE (CCAAT enhancer binding protein epsilon)
- MATK (megakaryocyte-associated tyrosine kinase)
- ABCC4 (ATP binding cassette subfamily C member 4 (PEL blood group))
